Genes Up-Regulated In Microglia Vs Monocytes PMID28671693
Mus musculus, Enrichr library HDSigDB Mouse 2021

Study: PMID:28671693
Set type: gene signatures collected for Huntington's disease research
Resource: https://www.hdinhd.org/

Genes (524):
A2m, Aass, Abcb4, Abcc4, Ablim2, Ackr2, Acsm5, Actl10, Acvr2b, Acy3, Adam28, Adamts10, Adamts13, Adcy6, Adgrf3, Adgrg1, Adgrg5, Agap1, Agbl3, Agfg2, Akip1, Aldh1l2, Aldh7a1, Alpk3, Amacr,
Amot, Angptl6, Ankrd24, Ankrd34a, Anks3, Ano7, Anxa9, Apba1, Apoc1, Apoc2l, Apoe, Arhgap20, Arhgap22, Arhgap24, Arhgef37, Arl10, Armc9, Armcx2, Arrdc5, Asns, Astn2, Atp7b, Axl, Azin2, B4gat1,
Bco2, Bdh1, Bhlhe41, Bin1, Blnk, Bmp2k, Bmpr1a, Bnc2, Bnipl, Bricd5, Btbd8, C1qa, C1qb, C1qc, C1qtnf6, C3, Cabyr, Cacna1a, Cacna1d, Cacnb4, Cad, Cand2, Capns1, Capns2, Caps2,
Card11, Catsper2, Cc2d2b, Ccdc136, Ccdc180, Ccdc40, Ccnd1, Cd276, Cd81, Cdca3, Cdh26, Cdin1, Cdk18, Cdpf1, Ceacam2, Cecr2, Celsr2, Cep170b, Cep41, Cetn3, Cfb, Chchd6, Cit, Cldn7, Cmklr1,
Cnrip1, Cntnap1, Col18a1, Col8a2, Cracdl, Crybb1, Csf1r, Csgalnact1, Ctsf, Cttnbp2, Cttnbp2nl, Cx3cr1, Cyb5rl, Cyfip1, Cytl1, Dab2ip, Dact1, Dact3, Dcbld2, Dcst2, Ddr1, Depdc7, Deptor, Dip2a, Dip2c,
Dipk1a, Disp1, Dlec1, Dlg2, Doc2a, Dock3, Dock4, Dock6, Drc4, Dsel, Dtna, Dtnb, Dtx3, Dzip1l, Echdc2, Efemp2, Emid1, Emilin1, Enpp1, Epb41l2, Epb41l5, Ephb3, Etv5, Fam13a, Fam50b,
Fam72a, Fan1, Farp1, Fcgbpl1, Ffar4, Fhad1, Fhit, Fmnl2, Fmnl3, Folr2, Foxp2, Frmd4a, Fsbp, Fscn1, Fut10, Fzd8, Gal3st4, Gamt, Garem1, Garem2, Garnl3, Gas6, Gask1a, Gatm, Gdf9,
Gdpd3, Gfap, Ggt7, Ghrl, Gimap3, Gimap6, Gimap8, Gipc3, Gldn, Gng7, Gpc2, Gpr135, Gpr137c, Gpr34, Gpr85, Gprasp1, Gprasp2, Grin2d, Gstm2, Gstm4, Gstm7, H2bc18, H3c13, H3c14, Hamp2,
Hcn3, Hectd2, Hemk2, Hpgds, Hs3st4, Hsd17b3, Hspa1a, Hspa1b, Hspb1, Htra1, Igf1, Igsf10, Inka1, Intu, Ipcef1, Itga9, Itgb5, Itpripl1, Ivd, Jag2, Jakmip3, Kat2a, Katnal2, Kcna6, Kcnj5,
Kcnk13, Kcnma1, Khdrbs3, Kif17, Kif26b, Kif3c, L3mbtl4, Large1, Ldhd, Leap2, Lipc, Lipg, Lmo7, Lmtk3, Lpar5, Lpin3, Lrfn3, Lrp11, Lrp4, Lrp6, Lrrc20, Lrrc69, Lrrk1, Ltbp2, Ltbp3,
Ltc4s, M1ap, Macrod2, Maf, Magi1, Magi3, Man1c1, Maneal, Map3k9, Mapk10, Megf8, Mep1a, Mertk, Mest, Mettl27, Mgat4a, Micu3, Mlxipl, Mmachc, Mmp14, Mmp2, Mocos, Morc4, Mpi, Mrc1,
Mrc2, Mrm1, Mrnip, Mro, Mrtfb, Mst1, Msto1, Mta3, Mtcl1, Mtus1, Mycbpap, Myh3, Myh7b, Myo6, Myo7a, Myorg, Naa40, Naaladl2, Nat8l, Nbea, Nbl1, Ndrg2, Neb, Nectin3, Neil1,
Neil2, Nek10, Neo1, Nfatc2, Nhsl1, Nlgn2, Noxa1, Nptxr, Nr3c2, Nrp2, Nudt12, Nudt6, Nup62cl, Nxn, Nynrin, Obsl1, Olfml2b, Olfml3, Osbpl6, Osgepl1, P2ry12, P3h2, P3h4, Padi2, Pak6,
Pald1, Paox, Paqr8, Pard3b, Pcdh12, Pcdhga10, Pcdhga11, Pcdhga6, Pcdhga7, Pcdhga9, Pcdhgb2, Pcdhgb4, Pcdhgb5, Pcdhgb6, Pcdhgb7, Pcdhgc4, Pcdhgc5, Pced1b, Pcnx2, Pdcd1lg2, Pdgfb, Pdpn, Pgbd1, Pgm5, Pik3c2b,
Plag1, Plcg1, Plekha7, Plekhb1, Plekhg5, Plpp7, Pltp, Plvap, Plxdc1, Plxna1, Plxna3, Pms1, Pnpla7, Pola2, Ppfia3, Ppip5k1, Ppp1r3g, Prag1, Prelid3a, Prkn, Proca1, Procr, Prom2, Prpf40b, Psd,
Psrc1, Ptch1, Ptgr1, Ptpro, Pwwp3a, Qprt, Rab3il1, Rad52, Rad54b, Rapgef3, Rapgef4, Rasal2, Rasgef1c, Rasgrf1, Rasl10a, Rasl11b, Rassf8, Rbfox2, Reck, Rgl3, Rgmb, Rgs16, Rhbdf2, Rnf157, Robo3,
Rpgrip1l, Rps6kl1, Rtkn, Rttn, Ryr1, Sardh, Scin, Scn1b, Scn8a, Sec16b, Sema4f, Sema6c, Serpinh1, Sfxn2, Sgcb, Sgk2, Sh3rf3, She, Shmt1, Sir2l1, Slc12a5, Slc15a2, Slc1a3, Slc22a23, Slc25a23,
Slc25a4, Slc27a5, Slc29a3, Slc2a5, Slc37a4, Slc46a1, Slc7a8, Slco2b1, Smarca1, Smo, Smyd4, Snx22, Sowahd, Spag16, Spire2, Spns2, Spp1, Spred1, Sptlc3, Srgap1, Srgap2, Srgap3, St6gal1, St6galnac3, Stambpl1,
Stard9, Steap3, Stoml1, Stpg1, Susd3, Syt17, Syt6, Tal1, Tanc1, Tbc1d16, Tbc1d4, Tbc1d8b, Tcaf1, Tdrkh, Tenm4, Tfcp2l1, Thnsl1, Tjp1, Tln2, Tlr3, Tlr7, Tmem106a, Tmem117, Tmem119, Tmem132a,
Tmem156, Tmem169, Tmem232, Tmem25, Tmigd3, Tmod1, Tnfrsf11a, Tnfrsf25, Tns2, Trem2, Trim32, Trim36, Trim66, Trmt13, Tro, Trpc1, Trpm2, Tspan15, Ttc23, Ttc28, Ttc34, Tubg2, Tusc1, Tvp23a, Txnrd3,
Unc5b, Unc79, Urb1, Usp51, Vsig4, Wbp2nl, Wfs1, Wnt2b, Wnt5a, Wnt5b, Xylb, Yy2, Zbtb12, Zdhhc19, Zfhx2, Zfp28, Zfp3, Zfp37, Zfp41, Zfyve9, Zkscan3, Zkscan7, Zscan20, Zscan30
